# LJP006 MCF10A 3H-PD-0325901-0.04

Organism: Homo sapiens
Source: Enrichr library LINCS L1000 Chem Pert
Set type: genes differentially expressed after treatment with a drug or compound
Resource: https://clue.io/

Up-regulated or higher (26):
- RGS2 (regulator of G protein signaling 2)
- CASP2 (caspase 2)
- VAV3 (vav guanine nucleotide exchange factor 3)
- CCND2 (cyclin D2)
- H2BC5 (H2B clustered histone 5)
- HSD17B6 (hydroxysteroid 17-beta dehydrogenase 6)
- ADH1B (alcohol dehydrogenase 1B (class I), beta polypeptide)
- MFAP3L (microfibril associated protein 3 like)
- IFITM1 (interferon induced transmembrane protein 1)
- ATP6V0E1 (ATPase H+ transporting V0 subunit e1)
- NRN1 (neuritin 1)
- BCHE (butyrylcholinesterase)
- CASP10 (caspase 10)
- TSC22D3 (TSC22 domain family member 3)
- FGFR3 (fibroblast growth factor receptor 3)
- CKB (creatine kinase B)
- RPL37A (ribosomal protein L37a)
- JUP (junction plakoglobin)
- MN1 (MN1 proto-oncogene, transcriptional regulator)
- GGH (gamma-glutamyl hydrolase)
- RPS11 (ribosomal protein S11)
- DAPK1 (death associated protein kinase 1)
- QPRT (quinolinate phosphoribosyltransferase)
- FEZ1 (fasciculation and elongation protein zeta 1)
- PCK2 (phosphoenolpyruvate carboxykinase 2, mitochondrial)
- IFI6 (interferon alpha inducible protein 6)

Down-regulated or lower (67):
- ACSL1 (acyl-CoA synthetase long chain family member 1)
- ANPEP (alanyl aminopeptidase, membrane)
- ANXA1 (annexin A1)
- ARHGEF2 (Rho/Rac guanine nucleotide exchange factor 2)
- ASPH (aspartate beta-hydroxylase)
- CAV2 (caveolin 2)
- CCND1 (cyclin D1)
- CD55 (CD55 molecule (Cromer blood group))
- CD59 (CD59 molecule (CD59 blood group))
- COL15A1 (collagen type XV alpha 1 chain)
- CRYBG1 (crystallin beta-gamma domain containing 1)
- CSTA (cystatin A)
- CXCL1 (C-X-C motif chemokine ligand 1)
- CYB5A (cytochrome b5 type A)
- DUSP4 (dual specificity phosphatase 4)
- DUSP6 (dual specificity phosphatase 6)
- EFHD2 (EF-hand domain family member D2)
- EGR1 (early growth response 1)
- EGR3 (early growth response 3)
- EREG (epiregulin)
- F3 (coagulation factor III, tissue factor)
- FJX1 (four-jointed box kinase 1)
- FOSL1 (FOS like 1, AP-1 transcription factor subunit)
- GABRP (gamma-aminobutyric acid type A receptor subunit pi)
- GNG11 (G protein subunit gamma 11)
- HES1 (hes family bHLH transcription factor 1)
- HMGA2 (high mobility group AT-hook 2)
- ID1 (inhibitor of DNA binding 1)
- IER2 (immediate early response 2)
- IER3 (immediate early response 3)
- IGFBP6 (insulin like growth factor binding protein 6)
- JAG1 (jagged canonical Notch ligand 1)
- KRT14 (keratin 14)
- KRT15 (keratin 15)
- KRT19 (keratin 19)
- KRT23 (keratin 23)
- KRT6B (keratin 6B)
- LRIG1 (leucine rich repeats and immunoglobulin like domains 1)
- LYZ (lysozyme)
- MAFF (MAF bZIP transcription factor F)
- MET (MET proto-oncogene, receptor tyrosine kinase)
- MGP (matrix Gla protein)
- MME (membrane metalloendopeptidase)
- MMP12 (matrix metallopeptidase 12)
- MYC (MYC proto-oncogene, bHLH transcription factor)
- PHLDA1 (pleckstrin homology like domain family A member 1)
- PHLDA2 (pleckstrin homology like domain family A member 2)
- RGCC (regulator of cell cycle)
- RNF128 (ring finger protein 128)
- S100A2 (S100 calcium binding protein A2)
- SCGB1D2 (secretoglobin family 1D member 2)
- SCGB2A2 (secretoglobin family 2A member 2)
- SERPINE2 (serpin family E member 2)
- SFRP1 (secreted frizzled related protein 1)
- SLC16A3 (solute carrier family 16 member 3)
- SLC1A4 (solute carrier family 1 member 4)
- SOX9 (SRY-box transcription factor 9)
- SPARCL1 (SPARC like 1)
- SPRY2 (sprouty RTK signaling antagonist 2)
- SPRY4 (sprouty RTK signaling antagonist 4)
- STC1 (stanniocalcin 1)
- STX1A (syntaxin 1A)
- TFPI2 (tissue factor pathway inhibitor 2)
- TGFA (transforming growth factor alpha)
- TM4SF1 (transmembrane 4 L six family member 1)
- WWTR1 (WW domain containing transcription regulator 1)
- ZFP36L1 (ZFP36 like 1 zinc finger CCCH-type)
